Set: CPC015 MCF7 6H-metaxalone-10.0
Species: Homo sapiens
Database: Enrichr library LINCS L1000 Chem Pert
Set type: genes differentially expressed after treatment with a drug or compound
Resource: https://clue.io/

Up-regulated or higher (20):
IFT74, BEX4, RAD50, KCNK5, NPHS1, MEAK7, HAX1, CCND2, HUNK, DNMT1, CXCR4, ATP2A3, OR1D2, NCR3, COPS8, MYO1F, MIIP, MAP2K2, HUS1, TNFAIP8

Down-regulated or lower (7):
- ACTL8 (actin like 8)
- AMT (aminomethyltransferase)
- AMZ2 (archaelysin family metallopeptidase 2)
- CALM1 (calmodulin 1)
- CD58 (CD58 molecule)
- EPB41L2 (erythrocyte membrane protein band 4.1 like 2)
- GNL3L (G protein nucleolar 3 like)
